CPC006 HA1E 6H-7b-cis-10.0
Homo sapiens, Enrichr library LINCS L1000 Chem Pert

Set type: genes differentially expressed after treatment with a drug or compound
Resource: https://clue.io/

Up-regulated or higher (61):
- AASS (aminoadipate-semialdehyde synthase)
- AGPAT2 (1-acylglycerol-3-phosphate O-acyltransferase 2)
- AKAP8L (A-kinase anchoring protein 8 like)
- ALDH3A1 (aldehyde dehydrogenase 3 family member A1)
- ALDOB (aldolase, fructose-bisphosphate B)
- ALG12 (ALG12 alpha-1,6-mannosyltransferase)
- AMZ2 (archaelysin family metallopeptidase 2)
- AOX1 (aldehyde oxidase 1)
- APEH (acylaminoacyl-peptide hydrolase)
- ARHGEF6 (Rac/Cdc42 guanine nucleotide exchange factor 6)
- ATAD2 (ATPase family AAA domain containing 2)
- ATP6V0A2 (ATPase H+ transporting V0 subunit a2)
- AURKA (aurora kinase A)
- B3GALT1 (beta-1,3-galactosyltransferase 1)
- BSPRY (B-box and SPRY domain containing)
- CACTIN (cactin, spliceosome C complex subunit)
- CAPRIN1 (cell cycle associated protein 1)
- CASKIN2 (CASK interacting protein 2)
- CCHCR1 (coiled-coil alpha-helical rod protein 1)
- CDHR1 (cadherin related family member 1)
- CEP97 (centrosomal protein 97)
- CGGBP1 (CGG triplet repeat binding protein 1)
- CLEC16A (C-type lectin domain containing 16A)
- COCH (cochlin)
- CRBN (cereblon)
- CRY2 (cryptochrome circadian regulator 2)
- CTNNAL1 (catenin alpha like 1)
- DKFZP434A062 (uncharacterized LOC26102)
- DTL (denticleless E3 ubiquitin protein ligase adapter)
- EP300 (EP300 lysine acetyltransferase)
- ERLIN1 (ER lipid raft associated 1)
- HDAC6 (histone deacetylase 6)
- HSP90B1 (heat shock protein 90 beta family member 1)
- HSPH1 (heat shock protein family H (Hsp110) member 1)
- IFNA14 (interferon alpha 14)
- IGHM (immunoglobulin heavy constant mu)
- MAP2K2 (mitogen-activated protein kinase kinase 2)
- MBNL2 (muscleblind like splicing regulator 2)
- MEIS3P1 (Meis homeobox 3 pseudogene 1)
- MELK (maternal embryonic leucine zipper kinase)
- MT1G (metallothionein 1G)
- MTMR7 (myotubularin related protein 7)
- NBR1 (NBR1 autophagy cargo receptor)
- NCR3 (natural cytotoxicity triggering receptor 3)
- NEUROG3 (neurogenin 3)
- NR0B1 (nuclear receptor subfamily 0 group B member 1)
- NR0B2 (nuclear receptor subfamily 0 group B member 2)
- PHGDH (phosphoglycerate dehydrogenase)
- PMAIP1 (phorbol-12-myristate-13-acetate-induced protein 1)
- PMM2 (phosphomannomutase 2)
- POLD4 (DNA polymerase delta 4, accessory subunit)
- PRKCI (protein kinase C iota)
- PTK2B (protein tyrosine kinase 2 beta)
- PTMA (prothymosin alpha)
- SIGLEC8 (sialic acid binding Ig like lectin 8)
- SPICE1 (spindle and centriole associated protein 1)
- SYNGR3 (synaptogyrin 3)
- TAPBPL (TAP binding protein like)
- TLCD3A (TLC domain containing 3A)
- TMEM258 (transmembrane protein 258)
- WASHC3 (WASH complex subunit 3)

Down-regulated or lower (23):
AKR1C1 AMDHD2 ARID5B CALM1 CAMK2A CREBBP DDX3X DPYD EIF4A1 ERVMER34-1 FAIM GOLPH3 HLA-DMA HOMER2 L1CAM LPGAT1 MAPKAPK2 NUS1P3 PUM2 RECK REX1BD SGCB TP53BP1
